Gene list: piracetam-1710
Species: Homo sapiens
Database: Harmonizome dataset CMAP Signatures of Differentially Expressed Genes for Small Molecules
Set type: small molecule perturbation
Association: gene-small molecule associations by differential expression of gene following small molecule perturbation
Measurement: gene expression by microarray

Increased expression (100):
ABHD3 AMT ANGEL1 APP ARPC4 ATR BAHD1 BAZ2A BCORL1 BIN1 BMP1 C4BPA CACNG4 CALU CDCP1 CDK5 CDK6 CETN1 CLPTM1 CLTCL1 CYTH1 DDX28 DDX31 DLK2 DNAJC17
DXO ECE2 EXPH5 EZH1 FAM222B FAM3A FBXL6 GK GNPTAB GPALPP1 GPNMB GRM4 HIGD2A HNRNPR HNRNPU HOXB5 HUS1 JRK LETM1 LOC390998 LRRC41 MAL MCC METTL13 MUC2
MYCL NAGPA NCAPH NDRG2 NOC4L NPFFR1 NRSN2 OGFOD2 OLFM1 P2RY2 PAFAH1B3 PAK1IP1 PATZ1 PCIF1 PCOTH PEX19 PIGV PKP3 PMM2 RGS3 RHOT2 RPS2 SALL2 SATB1 SEC23IP
SENP3 SETD6 SFTPB SH3GL3 SLC2A3 SLC6A8 SLCO2B1 SMAGP SOD2 SOX4 SPR SPRYD7 SRD5A1 ST3GAL1 SZT2 TAS2R1 TCF3 TCTN1 TEX261 TNFRSF21 TRPC4AP WT1 YLPM1 YWHAE ZNF783

Decreased expression (98):
- ACYP1 (acylphosphatase 1)
- APOD (apolipoprotein D)
- ASCC1 (activating signal cointegrator 1 complex subunit 1)
- ATP6V0E2 (ATPase H+ transporting V0 subunit e2)
- ATXN2 (ataxin 2)
- C6orf47 (chromosome 6 open reading frame 47)
- CAPN1 (calpain 1)
- CARD9 (caspase recruitment domain family member 9)
- CARM1 (coactivator associated arginine methyltransferase 1)
- CBR1 (carbonyl reductase 1)
- CER1 (cerberus 1, DAN family BMP antagonist)
- CHRNA6 (cholinergic receptor nicotinic alpha 6 subunit)
- CILP (cartilage intermediate layer protein)
- CKB (creatine kinase B)
- CLCN6 (Cl-/H+ antiporter 6)
- CNPY3 (canopy FGF signaling regulator 3)
- CPNE1 (copine 1)
- CRIP1 (cysteine rich protein 1)
- CSAD (cysteine sulfinic acid decarboxylase)
- CTNNBIP1 (catenin beta interacting protein 1)
- DDX54 (DEAD-box helicase 54)
- DECR2 (2,4-dienoyl-CoA reductase 2)
- DMBT1 (deleted in malignant brain tumors 1)
- ECM1 (extracellular matrix protein 1)
- EDEM2 (ER degradation enhancing alpha-mannosidase like protein 2)
- ELSPBP1 (epididymal sperm binding protein 1)
- FAM193B (family with sequence similarity 193 member B)
- FGF4 (fibroblast growth factor 4)
- FHOD1 (formin homology 2 domain containing 1)
- FOCAD (focadhesin)
- GALNT11 (polypeptide N-acetylgalactosaminyltransferase 11)
- GALR3 (galanin receptor 3)
- GATAD2A (GATA zinc finger domain containing 2A)
- GNA12 (G protein subunit alpha 12)
- GNG3 (G protein subunit gamma 3)
- GPR137B (G protein-coupled receptor 137B)
- GSTA4 (glutathione S-transferase alpha 4)
- H2AC25 (H2A clustered histone 25)
- HARS1 (histidyl-tRNA synthetase 1)
- HOOK2 (hook microtubule tethering protein 2)
- IFT88 (intraflagellar transport 88)
- KCNK5 (potassium two pore domain channel subfamily K member 5)
- LANCL2 (LanC like glutathione S-transferase 2)
- LHX3 (LIM homeobox 3)
- LRRC42 (leucine rich repeat containing 42)
- LRRK1 (leucine rich repeat kinase 1)
- MAGOHB (mago homolog B, exon junction complex subunit)
- MAN2C1 (mannosidase alpha class 2C member 1)
- MINDY3 (MINDY lysine 48 deubiquitinase 3)
- MNS1 (meiosis specific nuclear structural 1)
- MYO9A (myosin IXA)
- NDNF (neuron derived neurotrophic factor)
- NEU1 (neuraminidase 1)
- NRGN (neurogranin)
- OR2C1 (olfactory receptor family 2 subfamily C member 1)
- PARM1 (prostate androgen-regulated mucin-like protein 1)
- PCTP (phosphatidylcholine transfer protein)
- PEMT (phosphatidylethanolamine N-methyltransferase)
- PI4KA (phosphatidylinositol 4-kinase alpha)
- PNPLA6 (patatin like domain 6, lysophospholipase)
- PPDPF (pancreatic progenitor cell differentiation and proliferation factor)
- PPP1R13L (protein phosphatase 1 regulatory subunit 13 like)
- PSKH1 (protein serine kinase H1)
- PTOV1 (PTOV1 extended AT-hook containing adaptor protein)
- RAB1B (RAB1B, member RAS oncogene family)
- RIOK2 (RIO kinase 2)
- RNF144A (ring finger protein 144A)
- RPL23AP32 (ribosomal protein L23a pseudogene 32)
- RRP1 (ribosomal RNA processing 1)
- SELP (selectin P)
- SH3GL1 (SH3 domain containing GRB2 like 1, endophilin A2)
- SLC12A7 (solute carrier family 12 member 7)
- SLC39A4 (solute carrier family 39 member 4)
- SLC9A8 (solute carrier family 9 member A8)
- SPA17 (sperm autoantigenic protein 17)
- SREBF1 (sterol regulatory element binding transcription factor 1)
- SUOX (sulfite oxidase)
- SYT13 (synaptotagmin 13)
- TARS2 (threonyl-tRNA synthetase 2, mitochondrial)
- TCTA (T cell leukemia translocation altered)
- TMEM242 (transmembrane protein 242)
- TMPRSS6 (transmembrane serine protease 6)
- TOE1 (target of EGR1, exonuclease)
- TOMM22 (translocase of outer mitochondrial membrane 22)
- TTC4 (tetratricopeptide repeat domain 4)
- UBQLN4 (ubiquilin 4)
- WRN (WRN RecQ like helicase)
- WWC2 (WW and C2 domain containing 2)
- YIPF1 (Yip1 domain family member 1)
- YY2 (YY2 transcription factor)
- ZDHHC18 (zDHHC palmitoyltransferase 18)
- ZNF124 (zinc finger protein 124)
- ZNF223 (zinc finger protein 223)
- ZNF227 (zinc finger protein 227)
- ZNF280D (zinc finger protein 280D)
- ZNF510 (zinc finger protein 510)
- ZNF665 (zinc finger protein 665)
- ZNF804A (zinc finger protein 804A)
